Organism: Homo sapiens
Source: Harmonizome dataset GEO Signatures of Differentially Expressed Genes for Viral Infections
Set type: virus perturbation
Association: gene-virus associations by differential expression of gene following viral infection
Measurement: gene expression by microarray

Increased expression (300):
CERT1, EGR1, RPL31, SLPI, BST1, POLR2H, HDX, HES1, RPL17, CBR3-AS1, PIM3, YTHDF1, MXD1, FOS, MICB, HNRNPH1, SLC45A3, C6orf62, MARCHF5, GGNBP2, NUDT9, CD55, SMIM3, KLF4, OPTN,
VMP1, CXCL2, DIMT1, RPS7P5, NXT1, HDHD5, IER2, ID1, SMCHD1, NFKBIA, UBE2G2, NFX1, XRN1, ZFP36, CCT6A2P, ZNF230, NAA38, IER3, RELB, SP140, NR1D1, ZNF277, RPL7, PPP6C, TNFRSF10A,
PROSER1, HCAR3, FAM241A, SAMTOR, ARF6, OAS1, DUSP1, IRF2BP2, RCC2, ABHD3, MTLN, CBR1, PPP1R3D, JUN, NOD2, DDX60L, C15orf61, UTP11, RPL9, TTC32, TRA2B, RHOQ, OXSR1, EIF2AK2, F2,
RP9P, IL6R, RIOX1, YRDC, RAB9BP1, LOC100507217, RAB5A, RPL29P2, SLC35D2, BCL10, MOB1B, ZNF200, CEBPB, ZNF217, AKAP17A, TOB1, KCNK1, RNF114, IFI35, NDUFAF5, TSHZ3, CFLAR, TPT1, ZRANB1, B3GAT1-DT,
KDELR2, PPP1R3F, SLC11A2, IFIT2, SLC25A51P1, SH3TC1, UTP15, ZNF329, RNF139, ENGASE, STX16, TOMM20, TAS2R5, GADD45B, TAP1, ZNF562, NUP153, USP6NL, PPP1R3B, SHISA9, ITM2C, CEBPD, TAOK3, ZNF610, UBE2K,
PRPS2, IL18, UBE2D3, DUSP5, SRSF1, RPL21P44, KCNQ1, TFAP2C, ANP32A, BTG2, RPS18, TOR1B, SNRPF, STK17B, FGF13, ZNG1E, CFL2, KLF11, ZNF284, RPS29, IFIT3, SPRED1, PEX13, RPL21, BCL2L13,
ATF3, RASSF9, MX2, SRP19, RASSF4, RNF2, ARRDC2, IFI44, TACO1, GNG7, LONRF1, COA6, ZC3HAV1, ANKRD30BP2, AP5S1, PDCD5, TERF1, TJP1, RP9, SLC25A25, FNBP1, ANKRD18CP, KRTCAP3, NAE1, GNL3,
DHX58, CYP2A6, C1GALT1, TMEM86B, PXK, UFM1, WHAMM, IFIT5, LOC100288911, FBXO34, PAEP, HIRA, MCL1, USP41P, ZNF75A, RPL23AP82, H3-5, FOSB, TACR2, PTCD3, PSMD12, DHRS4, MX1, USP31, RAD21,
HSH2D, TIGD1, MAFG, RTP4, HINT1, FXYD3, JDP2, BHLHE41, HNMT, AP5B1, ARHGEF10L, NIPA2, FAM133B, CD83, MISO1, THTPA, CDC42EP2, KLHDC10, TLK1, OAS3, INPP5F, PKP4, MAP3K14, TXLNG, OASL,
GOLGA3, TGIF2, FRK, TLK2, NUP58, CPEB2, TOX3, PPP1R15A, ZC3H12C, MALAT1, PTP4A2, BMAL1, BCL2L14, RCCD1, PMAIP1, CEP85L, PIGR, NOPCHAP1, H2AC17, FLJ25694, ST13, KHDRBS3, TGFA, SLC3A2, PARP12,
TMEM87B, TNFSF10, BAMBI, BCL6, GGCX, FOLR3, ZC3H4, PHF11, YY1, ARL4A, OAS2, LAMP3, SPRY2, ZNF702P, HNRNPAB, GLRX2, TMX3, TMUB1, THSD7A, PTP4A1, AEBP2, RPL10A, FAF2, FKBPL, ZC3H12A,
NQO1, DCUN1D5, SP100, NSMCE3, SLC19A2, PIGL, DDX3Y, BIN1, MAP3K8, FMC1, PSPC1, DAZAP1, DUSP4, FOXP1, ZFAND5, SPIRE1, SNHG12, ACSF2, SP110, IGHMBP2, ZNF787, STAT1, LRIG3, MARCHF8, MRPL22

Decreased expression (300):
CES2 SPATA6 MIPEP PLPP5 BUD23 DYNC1LI2 BACE2 HLA-DRB1 HLA-DRB5 PPIA KIT SNX11 AP2B1 RRAGA PPOX PDE6B SMYD5 HLA-DRB4 CBX5 ARL16 B3GAT3 LMO3 NSUN7 GRWD1 BMERB1
TLCD3A TSPYL4 NPHP1 MTMR2 NABP2 GABARAP CFAP298 LOC642852 NPEPPS PCM1 STOM SLAIN2 RGS12 DNAI1 PPP1R16A MACROH2A1 TM9SF1 PSMC4 AMFR ARPP19 CEP126 PIERCE1 ZNF396 PSME3 ELMOD1
BRCA1 MAK MYO5B GLB1 MT1X BSG DYDC2 DRC3 PACSIN2 SUSD6 IFT172 ANAPC7 HEBP2 DRC5 GRK3 KCTD12 MYO1B KIAA2013 SANBR FICD EWSR1 RHBDD1 DNTTIP1 RPS6KA1 YWHAB
PCDHB11 C19orf25 HPGD MYCBPAP HLA-DOA TCP1 ANAPC15 GET3 CTNNA1 KATNAL1 ERAL1 COL7A1 EBNA1BP2 FAM47E BORCS7 RNF123 FRY KIAA1191 SMPD3 KIFAP3 MEX3B SHTN1 DNAH12 KPNA4 SEC22C
RBM38 DMKN DUSP18 ALDH1B1 TMEM154 DERL3 LPCAT2 BRD3OS MOK KRT31 ELP1 PTTG3P RHBDL2 XRCC1 ITPRIP DCTN3 YWHAQ EFHC1 SINHCAF NEK4 SPAG17 NBL1 SYTL3 HMOX2 ALMS1
SMARCD2 RAP1GDS1 ARHGAP4 SLC4A8 CNDP2 ZNF436-AS1 DNAAF10 NME2 TP53BP1 VPS28 UBXN10 EIF4H MARCKS ENAH PTPN11 KCTD17 NUDT11 CD59 TUBA1B ZMAT5 HEATR5B SPAG6 DSTN KLHL6 RUVBL1
THAP10 CACUL1 CAPS CFAP206 FAM187A PI4K2A REEP6 CERS6 DUSP14 OOEP LAPTM4A HRH1 FANCF KCNJ15 CFAP144P1 RPA3 AGPAT4 CPAMD8 DNAJB2 SLC36A4 VRK3 VWA5A PECR SLC15A4 VPS72
SERPINB6 CALM3 IQCH MYO5A TMOD3 GAPDH DPAGT1 LAMC1 FAM81A A1BG-AS1 ABHD6 PAIP2B TRIM37 TSPAN19 CDS1 PABPN1 COPS9 VAT1 CFAP210 CENPS BABAM1 SAXO6 PARVA LAMTOR1 TUBA1C
TRAF5 MFAP3 LRRC61 MYL12A KPNA6 CDK2AP2 PIGU GLO1 CELF2 ORAI2 RNPEP CAST NARF ZNF688 LRRC17 CCDC71L MYB UBL7 MANBAL TSEN2 EHD1 MIMS2 INO80B LY75 CCDC125
VCF2 EML1 BSCL2 HEATR5A PEA15 RFFL CTSH PTGER2 HACD4 TPGS2 PARS2 HYDIN HLA-DRB3 CCDC148 DNAJB6 RASSF1 COL21A1 NDUFB11 ARF3 LRRC70 TSPAN1 ERCC1 LRP8 PCYT1A DYRK3
DALRD3 HSP90AB1 ODAD3 SIN3A AP3M2 HLA-H FBXO16 MBOAT2 DNMT3A ANXA5 PINLYP NCSTN DDB1 ANO10 DIAPH2 IP6K2 GTF2E2 CIDEB FBXO7 ADRM1 ERGIC3 PSMD1 POLR2I SLC7A7 PROC
NDRG1 LOC338620 TTC5 PNMA1 RSPH10B NTAN1 PIH1D2 ROPN1L MAPK10 UBE2L3 ARHGEF37 MDFIC MTSS1 PLP2 FAHD1 C1orf87 RAB6A LRRC37BP1 C6orf118 CCDC170 PIGT RNF14 CCDC81 NOP2 TGFBI

Gene list: SARS-CoV_48Hour_23935999_GSE47961
Study: GSE47961
Link: http://www.ncbi.nlm.nih.gov/geo/query/acc.cgi?acc=GSE47961
